Organism: Homo sapiens
Source: Harmonizome dataset CMAP Signatures of Differentially Expressed Genes for Small Molecules
Set type: small molecule perturbation
Association: gene-small molecule associations by differential expression of gene following small molecule perturbation
Measurement: gene expression by microarray

Increased expression (100):
APBB1IP SEMA4F SOS2 CTDSPL PLSCR3 BMP7 ELK1 IRF4 OLFM1 HUWE1 OTUB1 NOL10 WFDC2 RPL10L MBTD1 ICAM2 EPS8L1 COL8A2 EWSR1 KIF1A JPT2 SEC23A STOML1 DST MYL10
POU5F1B TGFBR2 FKRP ZFYVE9 CDH2 PKN2 UTP18 CLSTN2 IL18RAP COL5A2 SMPX DNAJC4 SALL2 ACE PI4K2A SLC35C1 SIGLEC9 NEK9 EML2 UBR2 MPPE1 COL18A1 CTBP2 CLTA H2AX
ZNF778 MORN1 RPGRIP1L HTR7 SRRM2 HERC4 KAZALD1 SLC22A17 CACNA1I DUSP4 GRM7 ATP2A3 RGS5 HSP90B1 MRC2 COX11 PRKCQ IL1R1 FGF4 ATP10B P2RY1 APLP2 AFF1 INO80B LILRA6
KLF12 UBXN1 CTRL RECQL5 CDC42BPA ZBED4 SIRAL2 CREM DMXL2 RBFOX2 FCMR MAX SLC22A5 GJD2 SOX13 PAPSS2 ST3GAL4 GPR107 LTB4R GPM6B SLC35A2 FGF6 GNAQ ZNF185 SPRED2

Decreased expression (98):
- A1CF (APOBEC1 complementation factor)
- A4GNT (alpha-1,4-N-acetylglucosaminyltransferase)
- ACP3 (acid phosphatase 3)
- ADRB2 (adrenoceptor beta 2)
- ADTRP (androgen dependent TFPI regulating protein)
- AGPAT4 (1-acylglycerol-3-phosphate O-acyltransferase 4)
- AMH (anti-Mullerian hormone)
- ARHGEF3 (Rho guanine nucleotide exchange factor 3)
- ATP1B1 (ATPase Na+/K+ transporting subunit beta 1)
- ATP7A (ATPase copper transporting alpha)
- BEST1 (bestrophin 1)
- BHMT2 (betaine--homocysteine S-methyltransferase 2)
- BPI (bactericidal permeability increasing protein)
- BTBD8 (BTB domain containing 8)
- C3orf18 (chromosome 3 open reading frame 18)
- CAND2 (cullin associated and neddylation dissociated 2 (putative))
- CES3 (carboxylesterase 3)
- CHPF (chondroitin polymerizing factor)
- CNNM1 (cyclin and CBS domain divalent metal cation transport mediator 1)
- COL9A2 (collagen type IX alpha 2 chain)
- CPTP (ceramide-1-phosphate transfer protein)
- CYP2W1 (cytochrome P450 family 2 subfamily W member 1)
- DGKG (diacylglycerol kinase gamma)
- DUSP8 (dual specificity phosphatase 8)
- EEF2KMT (eukaryotic elongation factor 2 lysine methyltransferase)
- EPHB6 (EPH receptor B6)
- FGF22 (fibroblast growth factor 22)
- FGF23 (fibroblast growth factor 23)
- FGGY (FGGY carbohydrate kinase domain containing)
- FGL1 (fibrinogen like 1)
- FOSB (FosB proto-oncogene, AP-1 transcription factor subunit)
- GABRA2 (gamma-aminobutyric acid type A receptor subunit alpha2)
- GJA8 (gap junction protein alpha 8)
- GK3 (glycerol kinase 3)
- GPR20 (G protein-coupled receptor 20)
- GPR21 (G protein-coupled receptor 21)
- GPX2 (glutathione peroxidase 2)
- GRB7 (growth factor receptor bound protein 7)
- GUCY1B2 (guanylate cyclase 1 soluble subunit beta 2 (pseudogene))
- H2AC13 (H2A clustered histone 13)
- H2BC15 (H2B clustered histone 15)
- H3C10 (H3 clustered histone 10)
- HOXA4 (homeobox A4)
- HTR2B (5-hydroxytryptamine receptor 2B)
- ICAM5 (intercellular adhesion molecule 5)
- IFI6 (interferon alpha inducible protein 6)
- IFT56 (intraflagellar transport 56)
- INO80D (INO80 complex subunit D)
- KANSL1L (KAT8 regulatory NSL complex subunit 1 like)
- LNPEP (leucyl and cystinyl aminopeptidase)
- LOC390998
- LY6D (lymphocyte antigen 6 family member D)
- LZTS3 (leucine zipper tumor suppressor family member 3)
- MAPK10 (mitogen-activated protein kinase 10)
- MCPH1 (microcephalin 1)
- MDM4 (MDM4 regulator of p53)
- MIR22HG (MIR22 host gene)
- MMP3 (matrix metallopeptidase 3)
- MUC3A (mucin 3A, cell surface associated)
- MYOZ1 (myozenin 1)
- NAP1L2 (nucleosome assembly protein 1 like 2)
- NFE2L3 (NFE2 like bZIP transcription factor 3)
- OXCT2 (3-oxoacid CoA-transferase 2)
- PDE6C (phosphodiesterase 6C)
- PEMT (phosphatidylethanolamine N-methyltransferase)
- PGGT1B (protein geranylgeranyltransferase type I subunit beta)
- PHACTR1 (phosphatase and actin regulator 1)
- PIGZ (phosphatidylinositol glycan anchor biosynthesis class Z (Gwada blood group))
- PIP (prolactin induced protein)
- PODXL2 (podocalyxin like 2)
- PPT2 (palmitoyl-protein thioesterase 2)
- PRICKLE3 (prickle planar cell polarity protein 3)
- PRR14L (proline rich 14 like)
- PRR7 (proline rich 7, synaptic)
- PRSS12 (serine protease 12)
- RHBDF1 (rhomboid 5 homolog 1)
- RNPEPL1 (arginyl aminopeptidase like 1)
- SH2D4A (SH2 domain containing 4A)
- SLC35F6 (solute carrier family 35 member F6)
- SNAI1 (snail family transcriptional repressor 1)
- SOX12 (SRY-box transcription factor 12)
- SPRR2B (small proline rich protein 2B)
- SRD5A3 (steroid 5 alpha-reductase 3)
- TBC1D19 (TBC1 domain family member 19)
- TCTN2 (tectonic family member 2)
- TMBIM1 (transmembrane BAX inhibitor motif containing 1)
- TMC5 (transmembrane channel like 5)
- TMEM209 (transmembrane protein 209)
- TRPV1 (transient receptor potential cation channel subfamily V member 1)
- TUBA3C (tubulin alpha 3c)
- TUT1 (terminal uridylyl transferase 1, U6 snRNA-specific)
- VEGFC (vascular endothelial growth factor C)
- VEZT (vezatin, adherens junctions transmembrane protein)
- ZFP37 (ZFP37 zinc finger protein)
- ZNF10 (zinc finger protein 10)
- ZNF197 (zinc finger protein 197)
- ZNF250 (zinc finger protein 250)
- ZNF254 (zinc finger protein 254)

Set: nitrofural-2459
